# Dnmt3a (DataSet_11_215)

Organism: Mus musculus
Source: KnockTF
Method: differential expression after knockdown or knockout of a transcription factor or cofactor; direction is not given

Most changed genes, in the source's order (200):
Or51b6 Ddx11 Strip2 Gm5089 Oosp1 Smad9 Micall1 Ranbp10 Thbs4 Fstl5 Pdgfrb 4930529K09Rik Mrap Pgf Fam219b 4930474N05Rik Mbd6 Plscr2 Bhlhe22 Snx3 Eml3 Cpa4 Klk12 Vwa1 AY074887
Cmya5 Pdgfrl Vsig10 Atg9a Slc2a12 Cnot7 Zfp423 Pus10 Cd209e Cdc42bpg Iqcc Pappa2 Ache Sertad4b Nol8 Src Gm14743 Setmar Gabrr1 Hdac9 Tesk2 Kcnv1 Kcnq4 Art4 Akr1b7
Srsf12 Gc Rell2 1810010H24Rik 4930455H04Rik Fgf3 Aamdc Zfp740 9430015G10Rik Zfp687 Them6 Ccdc158 Lmo2 Fmnl1 Egln2 Tgfb1i1 Pcp4 Fhl5 Hc Tas2r119 Tonsl Triml1 C330022C24Rik Dkk3 Fam209
Vrk3 Tbxas1 Il17a 2410021H03Rik Tnni1 Snhg4 Pomgnt1 Myo3a Neb Sepsecs Cxcl3 Lipo1 Tmed6 Rnd2 Smug1 Atoh8 Avpr1b Nr1i2 Hmg20b Nol10 Esr2 Zfp937 Neurl2 Ces1f Apobr
Cd207 Cd248 Pnpla1 1700047M11Rik Apln Clk2 Itga7 Slc35d1 Zfyve26 Dym Gpr149 Star Pth2 Glra4 Zfp180 Plscr3 Lce3b Gm614 Kcnk2 Lrrc10b Kcnh8 2310022A10Rik Actr8 Mtmr12 Ift74
C1ql1 Sbspon Rtp3 Mad2l2 Unc93b1 Ttc38 2210016L21Rik Mrps18a Ak3 Glod5 Ints9 Stap1 5033406O09Rik Aldoart2 Batf2 Gm9054 Asl Iffo1 Fcnb Fah 1810021B22Rik Rhov Pcsk9 H2-T13 Atp1a3
Trip6 Smad7 Mrps18c Galntl6 Cbln3 Ip6k2 Slc7a12 Krtap19-9b 4930429B21Rik Cradd Zfp566 Hsfy2 Aldh1a3 Ganab Tspan1 Bpifa1 Aimp2 Flot2 Gjd4 Zpbp2 Stoml2 Ccdc120 Ppp1r26 1700012B07Rik Phf10
Orc1 Ndufaf3 Rbm11 Lmf2 Abca2 Acads Sult1b1 Slc4a1ap Cox7b2 Sema4b Ppp4r2 Adam32 Agr3 Cyp3a44 1600023N17Rik Nwd1 A930011G23Rik Tmprss6 Trafd1 Pdha2 Pcdhb13 Nrn1 Tmub1 Glp1r Klhl29
